TGFBR2 knockdown 96h HT29
Homo sapiens, Enrichr library L1000 Kinase and GPCR Perturbations

Set type: genes differentially expressed after knockdown, knockout, mutation or overexpression of the named gene
Resource: https://clue.io/

Up-regulated or higher (300):
ABHD6, ACR, ADA2, ADCY1, ADGRB2, ADH1A, ADPRH, ADRA1A, AGFG1, AIF1, AIRE, ALG12, AMHR2, ANKRD10, ANKZF1, APOL5, ASCC3, ASCL3, ATP2B3, ATP4B, ATP5F1D, B3GALT1, BICD1, BMP10, BNC1,
BTBD8, BTN2A2, BTN2A3P, BTN3A1, CAAP1, CACNA1F, CACNA1G, CACNA1I, CAMK4, CASP9, CBL, CCDC40, CCDC82, CCNA1, CD22, CD3G, CD5, CD68, CDK12, CDON, CEACAM3, CEBPA, CFAP43, CFAP74, CHRM5,
CLK3, CNR2, COL19A1, COL4A1, COLEC10, COLQ, COQ4, CPT2, CPVL, CRHR2, CRYBG2, CRYGC, CXCR5, DGKI, DHCR7, DLK2, DNAJA4, DOC2A, DOCK6, DRC11, DRG2, DUX4L8, E2F8, EAPP, EFHC2,
EGR2, EIF2B4, ELL2, ENOPH1, ENTREP2, ENY2, EPB41L4A, EPM2A, ERBB4, ERICH1, FAM114A2, FCAR, FGF16, FLJ20712, FOXI1, FOXRED2, FSHB, FZD3, GABRQ, GABRR1, GABRR2, GAS8-AS1, GCC1, GDAP2, GJB3,
GJD2, GPATCH8, GPER1, GPR15, GPR37L1, GPRASP3, GRB10, GRIK4, GRK2, GRM2, GUCY1B2, H3C1, H3C12, H4C4, HCRTR1, HLA-DOA, HLA-F-AS1, HLCS, HPD, HSF4, HSPA12A, HSPA6, HUNK, IFNB1, IFT122,
IFT27, IKZF1, IL3, INE1, INTS3, IPO4, IRGC, ITGA4, ITGB4, ITPKC, KCNB2, KCNE1, KCNJ4, KCNMA1, KDM6B, KIAA0509, KIAA0753, KIF17, KLK15, KLK2, KLK3, KPLCE, KRT83, KRTAP5-9, LAMB3,
LGALS13, LIAS, LINC02249, LLGL1, LMO4, LOC100131825, LOC145678, LOC730227, LOC80054, LRRC8D, LSAMP, LYPLA2P1, MAGEA8, MAMLD1, MAP2K5, MAP3K13, MAP9, MAPKAPK5-AS1, METTL25B, MGST2, MICU1, MILR1, MTERF3, MTUS2, NDST3,
NEUROD2, NPR1, NRL, NUCLEOLIN, NYX, OCLM, OMG, OPRL1, OR2B6, OR2S2, OR3A3, OTUD4, P2RY4, PAX4, PBLD, PCBD1, PCDHGA1, PCID2, PDE7B, PDHA2, PDZD7, PHF20, PHKG1, PIDD1, PIGF,
PLA2G7, PNO1, POLI, POM121L2, PON1, PPIL6, PPM1B, PPP2R1A, PRELP, PRKD1, PROC, PROP1, PRR34, PRRG3, PSORS1C1, PTPN9, PVRIG, PVT1, RAB23, RAB31, RAP1GAP, RASSF7, RBFA, RBM17, RBMX2,
RDH8, RPGR, RPL7, RPS6KA6, RRP12, RSRC2, SALL2, SCAND2P, SCLY, SEMA7A, SERPINA3, SHC1, SIRT7, SLC10A2, SLC19A4P, SLC25A4, SLC5A4, SLC66A2, SLC6A13, SMG7-AS1, SNAPC3, SND1, SNX1, SOX11, SPATA6L,
SPDEF, SQLE, SQOR, SQSTM1, SSBP2, ST3GAL5, STARD8, STYXL1, SULT4A1, SYDE1, SZT2, TAAR5, TACR3, TAPT1, TBC1D22A, TEX11, TF, THBS3, THRA, TIGD6, TLR4, TM9SF2, TMEM94, TNFRSF4, TOX,
TPD52L2, TPGS2, TREML2, TREX2, TRIM46, TRIP11, TSC22D3, TSNAXIP1, TTC38, TTTY15, TWNK, UBC, UBR7, ULK1, ULK4, USP9Y, UTP25, VPS4B, WFS1, WHR1, WNT8B, YIPF4, ZBBX, ZBTB7B, ZNF835

Down-regulated or lower (300):
SMIM2, ZNF200, BSCL2, ZNF79, H1-1, BRAP, SNTB2, EZH2, BCL2L1, DCTN3, ARHGAP6, RBM5, MARCHF3, RPS13, NFAT5, RPS28, BUB1, KCNN4, BCAP29, PKD1, RUNX3, ADAM23, CTSE, TRGV5, TMOD2,
ADRB3, SYNGR3, UBE2D2, RBBP9, SUPT20H, CEP41, SS18L1, COMMD9, CCNA2, EMC6, ADCYAP1R1, PIN1P1, FAHD2A, BRIP1, HIF1A, FUT7, SEC63, SNAP91, H2AC15, SOX12, CDC20, ZNF821, TRAFD1, SIVA1, CCDC81,
PLA2G10, RPS2P45, C8A, BICRAL, HLA-DRB4, LOC400084, HOXB6, ZNF518A, KLHL1, LBR, DDX43, HOXA11, ZMYM4, STEAP3, TMEM160, TPSB2, PSTPIP2, NOL10, CNTLN, PPT2, API5, TIMELESS, SH3GLB1, TTC1, ZNF385D,
ZNF576, RPL9, CNGB1, FXR2, RUNX1, AKAP17A, DCLRE1B, MUC1, PPIP5K1, RPP30, NEU3, GTSE1, SHARPIN, BAP1, ZNF154, BMP4, SLC2A4RG, CDK13, ILRUN, RAB1B, SDK2, ZNF696, SNAPC4, UIMC1, ALDOA,
QTGAL, TEX10, RNMT, RPS18, ANKS1B, SCN11A, FPGS, GSPT1, PPP1R15A, ATMIN, SAXO6, DCTN1, STK10, PAF1, GNMT, SLC25A37, TPSAB1, TRBV10-2, RPL23A, ILK, OTOF, RAD51, XPO6, MYG1, MAGEB4,
PHEX, YY1, DICER1, KAT7, NACA, CD36, N4BP2L1, POU3F4, CLIC4, TRMU, TBL1Y, NOSIP, PRDM16, ATF5, RPL35A, ZNF222, INCENP, SF3A3, ELAC1, MYT1L, CKM, CYCS, CCT6B, PSMB3, TNIP1,
DCUN1D1, SLC24A1, TFDP1, DIS3, KLHDC10, ROS1, FOXD1, SPATA1, ID2B, RPS27, MOSPD2, AGBL5, HMGXB4, PICALM, NUP88, PFDN1, DIRAS2, PLEKHH3, PRKAA2, MIP, EMC8, NSUN6, CLCN5, SUZ12P1, ZNF669,
ZNRD2, STAU2, GAN, FILIP1L, H3C3, BIRC5, RPS10, TAF4, MRPL19, RNF220, TCL6, TNK2, PPP2R5A, R3HCC1, RFNG, RPS29, ALX4, MTNR1B, TRAIP, WIPF2, CPSF1, SAP30BP, NMT1, TLR8, AGTR2,
WDR70, GP6, CAMK2G, CGGBP1, ZP2, TIMM9, SMARCD1, LPAR1, KIR3DX1, COA1, TIAL1, SDHB, TAS2R14, MYOM2, GBE1, THAP3, SUMO4, CCDC25, PCDHB1, GSN-AS1, CYP2A7P1, HGFAC, CCDC86, KCNAB3, PIK3C3,
LOC646934, GDF11, CEMIP2, HSD17B7, TUBGCP5, CENPN, TKTL1, DZIP3, NMUR1, TGFBRAP1, MAPK4, GNPDA1, POLR2D, COX11, PROSER1, KIF2A, DKFZP586I1420, POLR2I, OPRM1, HARS1, DLD, ELK4, SLC26A6, LIMK2, TCERG1,
GRM1, ITGB8, FXN, PPIA, SOX30, TRHDE, ZNF267, NUP160, PCBP3, EEIG1, SLC25A30, KCNMB4, RALGPS1, MATN3, ZNF221, APPBP2, BHMT, PARD6B, CCT8L2, PCDHA5, TREH, EXOSC2, IGF1R, SNRPN, DHX38,
ABO, AKAP5, ZNF771, ATXN7L1, CAPN11, FOXL1, TRPC3, CBARP, TROAP, SMC3, ASXL1, ZNHIT3, ALDOAP2, STRN, JMJD6, TPO, ACTL7A, GOLGA8H, EPN1, SHANK1, IFNA6, DOCK10, DCTPP1, SPTBN2, SMARCE1
